STK16 knockdown 96h HT29
Homo sapiens, Enrichr library L1000 Kinase and GPCR Perturbations

Set type: genes differentially expressed after knockdown, knockout, mutation or overexpression of the named gene
Resource: https://clue.io/

Up-regulated or higher (300):
CXCL9, PPP3CA, DHRS12, PIGQ, UNKL, WNT1, HOXC4, MTREX, VPS16, KCNA4, FLNB, ZSCAN2, BRCA1, FETUB, LIMK1, USP22, MSI1, PRDM5, LOC100131510, SEC16A, ORC5, INPP4A, ARFGEF2, ARHGAP1, LAS1L,
NACA, HIVEP1, TPRA1, PAPSS1, GTPBP1, WASHC4, YIF1A, PIAS1, LOC145678, FOXP3, TBC1D31, IGF2BP3, SARS2, ABCF2, PSMB10, SCAND2P, GABARAPL3, ABCB4, GUK1, IGLV4-60, SERPINB8, ZKSCAN1, DPF3, PDCD6, RREB1,
GAD2, CACNA1B, MAL, TRANK1, RLBP1, RAP1GAP, LOC100507009, CIRBP, WFDC2, VPS53, KSR1, NFX1, MUC13, ACIN1, PSMA3, SLC22A7, KRT75, OSTF1, FGFR1, COL6A3, SDK2, ZNF345, KRT33B, TRAF3IP3, GPT,
LOC100287483, ANGPT1, TCF7, PEX1, SLC43A1, LILRA4, MMP24, ZNF767P, CDKN2C, PNO1, GRAP2, TMPO, PLCD1, ZIC4, IRF4, RSU1, LOC399904, ABHD18, HRH2, SPAG8, ACTMAP, NRBP1, MAK, SLC25A5, ITGA9,
CDK10, RNF39, NECAB3, BIN3-IT1, LY9, POP4, DGCR6L, CCR8, NDUFS6, ATP5F1B, NAALADL1, GSTM2, DIAPH1, PDGFB, VRK3, KIR2DL2, DLX6, SNED1, VARS1, SLC26A1, CAPN11, GFOD1, ZNF324B, SPR, CDH6,
PGRMC2, RACK1, IL36RN, PCDHB12, PLPPR4, KIF26B, MOSPD3, RIOK3, OCLM, PNPLA3, NT5M, GTF2H2B, DHX40, ODAD2, FAN1, DOP1A, DNAH2, KIAA0509, MDM2, ABCD4, CXCR3, P2RX3, HLA-DOB, CST6, CPSF4,
RTF1, S1PR5, GOLGA3, DYRK1B, KCTD20, SSX1, COQ4, TRAPPC6A, AGA, DNAH9, PTPRG, KLHL35, SCGB1A1, PPP1R12B, IL5RA, ZNHIT1, WDR77, PARVB, MEP1B, HIF3A, DMAC2, GPATCH8, ZSWIM1, MBOAT7, CFAP410,
ELL, UBR2, TSR3, TUBGCP2, AMELY, PINK1, ADGRB1, GRN, HTT, ADAMTS13, PYHIN1, EXOC3, NGB, CST8, CDK5R2, C1orf116, WNT16, GSTZ1, COMMD9, LYPLA2, TERF2, PVRIG, GIPR, PACC1, GUCY2F,
SEMA4G, MYOC, USO1, ZZZ3, MECOM, FKBP8, MARCHF5, SLC9A7, TAAR5, UBTD1, VAPA, MARK4, RPS3, DBNDD1, MRPL19, NAA80, MVP, MATN1, HOOK1, KATNIP, F2RL1, NDUFB7, SUPT5H, LMF1, NUDC,
TUBA8, MEGF6, PDCD5, TRAPPC9, NRP2, TAF7L, SIDT2, SLC61A1, FZD4, OR2S2, CFAP70, TBX6, KCNC3, RGS12, SCFD1, ARNT, GATAD1, IL5, ABCC2, DHX38, POLL, ROBO4, ECH1, ZNF205-AS1, BBS1,
TNFRSF10C, USP33, HNF1A, TRPC2, FECH, CCS, SSTR1, FNDC8, IQSEC3, RASAL1, FHL5, TEX13B, ABO, HSD11B1, GPR6, PRORP, ANP32A-IT1, GPER1, SYP, GPR37, CA5A, MED6, DEF8, SCN5A, NENF,
TSC2, CBX4, DGCR11, ATP5ME, LETM1, HNRNPA0, NYX, H4C5, KLHL27, NECTIN3, HTR7, OSBPL2, RELN, GFER, GRIK1, REG1CP, ARHGDIA, FRMD8, SIDT1, RAB2A, PEX16, GOLGA8A, CPA2, PLA2G2E, PRKAG2

Down-regulated or lower (300):
ABI2, ACAP2, ACTR1B, ACYP1, ADAP2, ADCY10, ADGB, ADGRG6, ADIPOR2, AHCYL1, ALKBH1, ANKRD1, ANKS1B, APBB1, ARHGEF12, ARHGEF28, ASB4, ATXN7L3B, AZGP1P1, BCL2A1, BCL6, BCS1L, BLZF1, BMP8B, BORCS8,
BRDT, BTBD18, BTD, BTF3P11, C2orf72, C9orf40, CCAR2, CCDC93, CD164, CD5L, CDC42EP2, CDH9, CENPO, CENPQ, CERT1, CFAP298, CFL1, CLEC4M, COL19A1, COQ7, CSTF2T, CUL2, CYP20A1, CYTH3, DCAF16,
DCTN4, DCUN1D4, DERA, DGKQ, DHX9, DIAPH2-AS1, DIS3, DLGAP1, DMD, DNAJC8, DNMT3L, EFHD2, EGF, EGOT, EIF2B5, EIF5, ELOA2, EPB41L5, EPB42, EPHB4, EPM2A, FAM124B, FAM168A, FAM90A1, FCAR,
FEM1B, FGF12, FIP1L1, FLJ20712, FOXD3, FOXE1, FSCN2, GABRA2, GABRA3, GABRG3, GARNL3, GCM2, GIGYF2, GLI3, GLO1, GLP2R, GLS2, GPR135, GPR176, GPR183, GRIN2D, GRM7, GSTCD, H2BC13, H4C6,
H4C7, HERC4, HIRIP3, HMGN2, HOXA11, HOXD13, HSD11B2, HSPA1L, IFNA1, IFT74, IL12B, IL23A, ITSN1, JADE3, JPH2, KAT8, KCND1, KCNH1, KIF20B, KLRK1, KRT36, LBX1, LFNG, LINC00588, LLPH,
LOC100131825, LOC100507619, LPAL2, LRIF1, MACO1, MAP3K11, MAP7D3, MBD2, MCHR1, MDFI, MDH1, MED17, MED18, MED27, MFAP1, MIF, MLX, MMP16, MMRN1, MORF4L2, MSH4, MSX2, MTERF1, MTHFD1, MTMR7,
MYL12B, MYL2, MYO1F, NABP1, NBN, NDST4, NDUFB2, NEBL, NFKB1, NPHP1, NPVF, NR1I3, NR2C2, NRXN1, NSD1, NSDHL, NTN3, NUDT9, NUP50, OPCML, OR12D2, OR3A2, OSGIN2, PCDH7, PCDHGA8,
PCP4, PCYT1B, PDAP1, PEX14, PFN1, PGAP3, PGK1, PGLYRP1, PHAF1, PIH1D1, PIN4, PJA1, PLA2G1B, PLCB1, PLPP3, POLD2, POLE, POLR3E, POU6F1, PPP1R2C, PPP5C, PPT1, PPY2P, PRCP, PRDM13,
PRDM16, PRKY, PSMA2, PSMB6, PTPN1, PTTG2, PURG, PWAR5, PXDN, PXN, RAB7A, RAD51, RAVER2, RAX, RBMXL2, RCHY1, REPS2, RGS11, RIPK2, RNF17, RNFT1, RPL37, RPL7A, RPS10, RPS13,
RPS15A, RPS20, RPS24, RPS27A, RRN3P1, SACK1E, SCLY, SCN1A, SCN9A, SELENBP1, SELENOT, SETD3, SGTA, SHANK2, SIGLEC15, SIGLEC9, SIRAL2, SKA1, SLC18A1, SLC47A1, SLC52A1, SLC6A2, SLFN12, SMIM14, SMPDL3B,
SNTB2, SPATA6L, SPATS2L, SPO11, SPRED2, SRD5A3, STAG1, STAT1, STEEP1, SUCO, SUMO1, SUPT3H, TAF11, TAS2R9, TBX3, TEAD4, TEF, TM2D3, TMT1A, TNFAIP2, TNFRSF11B, TNIP1, TOP3A, TPSG1, TRA2B,
TRIM14, TRIM48, TRMT44, TRPA1, TSBP1, TUBGCP3, TYRO3, UTF1, VSIG10, WAC, WASHC5, YME1L1, ZBTB43, ZBTB6, ZBTB7C, ZFR2, ZNF142, ZNF174, ZNF180, ZNF184, ZNF197, ZNF202, ZNF41, ZNF442, ZPR1P1
